CPC019 HA1E 6H-BRD-K61105081-10.0
Homo sapiens, Enrichr library LINCS L1000 Chem Pert

Set type: genes differentially expressed after treatment with a drug or compound
Resource: https://clue.io/

Up-regulated or higher (37):
- ABI2 (abl interactor 2)
- ACKR4 (atypical chemokine receptor 4)
- ACTN2 (actinin alpha 2)
- ADAMTS7 (ADAM metallopeptidase with thrombospondin type 1 motif 7)
- ARHGAP32 (Rho GTPase activating protein 32)
- ASCL1 (achaete-scute family bHLH transcription factor 1)
- ASS1 (argininosuccinate synthase 1)
- ATF7IP (activating transcription factor 7 interacting protein)
- ATXN10 (ataxin 10)
- C5 (complement C5)
- CALU (calumenin)
- CAPZB (capping actin protein of muscle Z-line subunit beta)
- CBLL1 (Cbl proto-oncogene like 1)
- CCL5 (C-C motif chemokine ligand 5)
- CHKB (choline kinase beta)
- COCH (cochlin)
- CTRL (chymotrypsin like)
- CYB5B (cytochrome b5 type B)
- DHRS12 (dehydrogenase/reductase 12)
- EHMT1 (euchromatic histone lysine methyltransferase 1)
- FSHB (follicle stimulating hormone subunit beta)
- GABRA4 (gamma-aminobutyric acid type A receptor subunit alpha4)
- GATA3 (GATA binding protein 3)
- GNL3L (G protein nucleolar 3 like)
- GSDME (gasdermin E)
- GULP1 (GULP PTB domain containing engulfment adaptor 1)
- GYG2 (glycogenin 2)
- H2AJ (H2A.J histone)
- HADH (hydroxyacyl-CoA dehydrogenase)
- HNRNPA3 (heterogeneous nuclear ribonucleoprotein A3)
- HTRA1 (HtrA serine peptidase 1)
- ILK (integrin linked kinase)
- JUN (Jun proto-oncogene, AP-1 transcription factor subunit)
- OLFML2B (olfactomedin like 2B)
- OTUB1 (OTU deubiquitinase, ubiquitin aldehyde binding 1)
- REX1BD (required for excision 1-B domain containing)
- WIPI1 (WD repeat domain, phosphoinositide interacting 1)

Down-regulated or lower (35):
DHDDS, PGRMC1, EPHA3, SNTB2, HHEX, PYCR3, LYRM1, SEC61A2, PTPRJ, MPP3, CADM4, CLEC1B, IDUA, CDKN1A, ALDOA, RAB11B, CUL9, KNG1, KCNK5, TAX1BP1, CYP2E1, NCKAP1, CDC42, ZWILCH, BAHCC1,
FBXO11, RECK, DHRS2, AGL, DTNA, IQCH, PGGT1B, PAX8, PSMC6, DNAJC1
